Perturb_12217_KD_EPRS_SRP073504
Homo sapiens, Harmonizome dataset PerturbAtlas Signatures of Differentially Expressed Genes for Gene Perturbations

KD perturbation targeting EPRS in MCF7 TamR cells cell line (Study accession: SRP073504) (PerturbAtlas)

Set type: gene perturbation
Association: gene-gene perturbation associations by differential expression of gene A following perturbation of gene B
Measurement: gene expression by RNA-seq

Increased expression (100):
- RFTN1 (raftlin, lipid raft linker 1)
- CCDC154 (coiled-coil domain containing 154)
- SAT1 (spermidine/spermine N1-acetyltransferase 1)
- RIPOR3 (RIPOR family member 3)
- FAM3B (FAM3 metabolism regulating signaling molecule B)
- QPRT (quinolinate phosphoribosyltransferase)
- ELF5 (E74 like ETS transcription factor 5)
- BAMBI (BMP and activin membrane bound inhibitor)
- BRINP3 (BMP/retinoic acid inducible neural specific 3)
- VIPR2 (vasoactive intestinal peptide receptor 2)
- SELENBP1 (selenium binding protein 1)
- LXN (latexin)
- MYO1G (myosin IG)
- CROT (carnitine O-octanoyltransferase)
- CERS4 (ceramide synthase 4)
- SCN1B (sodium voltage-gated channel beta subunit 1)
- ST6GAL1 (ST6 beta-galactoside alpha-2,6-sialyltransferase 1)
- ADCY5 (adenylate cyclase 5)
- BDKRB2 (bradykinin receptor B2)
- SLC4A4 (solute carrier family 4 member 4)
- ST3GAL1 (ST3 beta-galactoside alpha-2,3-sialyltransferase 1)
- HPX (hemopexin)
- TMEM150C (transmembrane protein 150C)
- ATP13A5 (ATPase 13A5)
- LOC105371045
- ABCG2 (ATP binding cassette subfamily G member 2 (JR blood group))
- RGS16 (regulator of G protein signaling 16)
- HOPX (HOP homeobox)
- ATP6V0A4 (ATPase H+ transporting V0 subunit a4)
- KMO (kynurenine 3-monooxygenase)
- DHRS3 (dehydrogenase/reductase 3)
- CPAMD8 (C3 and PZP like alpha-2-macroglobulin domain containing 8)
- DNAJC12 (DnaJ heat shock protein family (Hsp40) member C12)
- SLC25A18 (solute carrier family 25 member 18)
- ESPN (espin)
- CAPN13 (calpain 13)
- TSPYL2 (TSPY like 2)
- CRABP1 (cellular retinoic acid binding protein 1)
- RORC (RAR related orphan receptor C)
- MAB21L4 (mab-21 like 4)
- LRATD1 (LRAT domain containing 1)
- PRRT4 (proline rich transmembrane protein 4)
- CRABP2 (cellular retinoic acid binding protein 2)
- SMPD1 (sphingomyelin phosphodiesterase 1)
- ZBTB42 (zinc finger and BTB domain containing 42)
- GPER1 (G protein-coupled estrogen receptor 1)
- IRX3 (iroquois homeobox 3)
- STRADB (STE20 related adaptor beta)
- FOXO4 (forkhead box O4)
- PLEKHH2 (pleckstrin homology, MyTH4 and FERM domain containing H2)
- TGFB3 (transforming growth factor beta 3)
- TRIM3 (tripartite motif containing 3)
- GJB2 (gap junction protein beta 2)
- FBXO2 (F-box protein 2)
- CNGA1 (cyclic nucleotide gated channel subunit alpha 1)
- PRSS8 (serine protease 8)
- ID2 (inhibitor of DNA binding 2)
- LRRC31 (leucine rich repeat containing 31)
- DDIT4 (DNA damage inducible transcript 4)
- RCAN1 (regulator of calcineurin 1)
- CCDC83 (coiled-coil domain containing 83)
- SLC16A3 (solute carrier family 16 member 3)
- CCDC159 (coiled-coil domain containing 159)
- WNT6 (Wnt family member 6)
- CPE (carboxypeptidase E)
- SMIM31 (small integral membrane protein 31)
- RASSF2 (Ras association domain family member 2)
- GPRC5C (G protein-coupled receptor class C group 5 member C)
- APOL2 (apolipoprotein L2)
- PIK3R3 (phosphoinositide-3-kinase regulatory subunit 3)
- MGAT4A (alpha-1,3-mannosyl-glycoprotein 4-beta-N-acetylglucosaminyltransferase A)
- HACD1 (3-hydroxyacyl-CoA dehydratase 1)
- PNPLA7 (patatin like domain 7, lysophospholipase)
- CARD14 (caspase recruitment domain family member 14)
- LCP1 (lymphocyte cytosolic protein 1)
- SLC11A2 (solute carrier family 11 member 2)
- MAGED2 (MAGE family member D2)
- GALNT12 (polypeptide N-acetylgalactosaminyltransferase 12)
- F7 (coagulation factor VII)
- NHERF2 (NHERF family PDZ scaffold protein 2)
- SLC6A19 (solute carrier family 6 member 19)
- SNN (stannin)
- GRB14 (growth factor receptor bound protein 14)
- ARHGAP4 (Rho GTPase activating protein 4)
- GULP1 (GULP PTB domain containing engulfment adaptor 1)
- QPCT (glutaminyl-peptide cyclotransferase)
- C17orf58 (chromosome 17 open reading frame 58)
- ATP8B1 (ATPase phospholipid transporting 8B1)
- CHRM1 (cholinergic receptor muscarinic 1)
- ATP8A1 (ATPase phospholipid transporting 8A1)
- ABCC11 (ATP binding cassette subfamily C member 11)
- NECAB3 (N-terminal EF-hand calcium binding protein 3)
- PROM2 (prominin 2)
- IL6R (interleukin 6 receptor)
- OSTM1 (osteoclastogenesis associated transmembrane protein 1)
- ATOH8 (atonal bHLH transcription factor 8)
- GRAMD2A (GRAM domain containing 2A)
- CREB3L4 (cAMP responsive element binding protein 3 like 4)
- FLT3 (fms related receptor tyrosine kinase 3)
- FUCA1 (alpha-L-fucosidase 1)

Decreased expression (100):
DOK7, CXCL8, PRMT6, SPINK4, CREBL2, PPP1CB, IGFBP5, NLN, ZNF492, ZNF28, CTPS1, SLC7A11, SLITRK6, UNG, AREG, EPRS1, CAD, ZNF681, LIF, ZNF468, GBX2, TFF1, EZR, ZNF724, GEMIN5,
ALDH1B1, MYC, SYT16, DCDC2, MEF2C, FOXE1, BTC, TCOF1, TUBB6, TIPARP, POLR1B, NAALADL2, SLC16A1, RAPGEFL1, MTPN, KNSTRN, KCNF1, ANKRD1, FADS1, SLC2A1, ERLIN1, OSGIN1, LMNB2, GORASP2, AMZ1,
MT2A, SNRPA, URB2, MXD1, PRSS23, RAD51AP1, ZNF587B, CCNB1IP1, NOLC1, DKC1, MRPL50, HMGCS1, TNFSF15, HMMR, H2BC26, HNRNPAB, ZNF730, UCK2, RBPJ, AMD1, HNRNPA1, DDX21, SNRPA1, METTL8, TFAP4,
STC2, SYPL1, ESCO2, EIF4EBP1, CDK2, C14orf132, ZNF100, NEDD9, DOCK4, MPZL2, CDCA7L, LMO7, ACTL6A, H2BC18, BYSL, CCNA2, RPL22L1, DARS2, CMSS1, F13A1, ZNF850, SLC47A1, UTP15, TEX2, FADS3
